stachydrine-2743
Homo sapiens, Harmonizome dataset CMAP Signatures of Differentially Expressed Genes for Small Molecules

Set type: small molecule perturbation
Association: gene-small molecule associations by differential expression of gene following small molecule perturbation
Measurement: gene expression by microarray

Increased expression (99):
- A4GALT (alpha 1,4-galactosyltransferase (P1PK blood group))
- ADAM8 (ADAM metallopeptidase domain 8)
- ADCY3 (adenylate cyclase 3)
- AGGF1 (angiogenic factor with G-patch and FHA domains 1)
- ANKRD12 (ankyrin repeat domain 12)
- ANKS1A (ankyrin repeat and sterile alpha motif domain containing 1A)
- APP (amyloid beta precursor protein)
- ATP2C2 (ATPase secretory pathway Ca2+ transporting 2)
- B9D2 (B9 domain containing 2)
- BET1L (Bet1 golgi vesicular membrane trafficking protein like)
- BIN1 (bridging integrator 1)
- BMP1 (bone morphogenetic protein 1)
- C14orf93 (chromosome 14 open reading frame 93)
- CAMK2G (calcium/calmodulin dependent protein kinase II gamma)
- CAMTA2 (calmodulin binding transcription activator 2)
- CEP76 (centrosomal protein 76)
- CGA (glycoprotein hormones, alpha polypeptide)
- CHST8 (carbohydrate sulfotransferase 8)
- CLIP4 (CAP-Gly domain containing linker protein family member 4)
- COL1A2 (collagen type I alpha 2 chain)
- CTDSPL (CTD small phosphatase like)
- DDR1-DT (DDR1 divergent transcript)
- DYNC1LI2 (dynein cytoplasmic 1 light intermediate chain 2)
- ERCC1 (ERCC excision repair 1, endonuclease non-catalytic subunit)
- FCMR (Fc mu receptor)
- FH (fumarate hydratase)
- FHL1 (four and a half LIM domains 1)
- GALNT2 (polypeptide N-acetylgalactosaminyltransferase 2)
- GYG2 (glycogenin 2)
- HOMER3 (homer scaffold protein 3)
- HOXB5 (homeobox B5)
- HYAL1 (hyaluronidase 1)
- IDS (iduronate 2-sulfatase)
- IL11 (interleukin 11)
- KAT6A (lysine acetyltransferase 6A)
- KBTBD11 (kelch repeat and BTB domain containing 11)
- KDM5A (lysine demethylase 5A)
- KLHL23 (kelch like family member 23)
- KLRG1 (killer cell lectin like receptor G1)
- KRT10 (keratin 10)
- LEPR (leptin receptor)
- LRRC14 (leucine rich repeat containing 14)
- MED23 (mediator complex subunit 23)
- MEF2D (myocyte enhancer factor 2D)
- METTL16 (methyltransferase 16, RNA N6-adenosine)
- MKNK2 (MAPK interacting serine/threonine kinase 2)
- MLLT10 (MLLT10 histone lysine methyltransferase DOT1L cofactor)
- MMP11 (matrix metallopeptidase 11)
- MTG1 (mitochondrial ribosome associated GTPase 1)
- MYL4 (myosin light chain 4)
- NEU3 (neuraminidase 3)
- NFATC1 (nuclear factor of activated T cells 1)
- NR4A1 (nuclear receptor subfamily 4 group A member 1)
- NRTN (neurturin)
- OSBPL10 (oxysterol binding protein like 10)
- PAQR3 (progestin and adipoQ receptor family member 3)
- PER3 (period circadian regulator 3)
- PLA2G12A (phospholipase A2 group XIIA)
- PLK3 (polo like kinase 3)
- PLLP (plasmolipin)
- PMP22 (peripheral myelin protein 22)
- POLQ (DNA polymerase theta)
- POMT2 (protein O-mannosyltransferase 2)
- PRF1 (perforin 1)
- RAB40C (RAB40C, member RAS oncogene family)
- RAD52 (RAD52 DNA repair protein)
- REV3L (REV3 like, DNA directed polymerase zeta catalytic subunit)
- RGS10 (regulator of G protein signaling 10)
- RIOK3 (RIO kinase 3)
- RPS6KA2 (ribosomal protein S6 kinase A2)
- RWDD3 (RWD domain containing 3)
- SAT1 (spermidine/spermine N1-acetyltransferase 1)
- SCHIP1 (schwannomin interacting protein 1)
- SDF4 (stromal cell derived factor 4)
- SH2B1 (SH2B adaptor protein 1)
- SH3BP5 (SH3 domain binding protein 5)
- SIRT5 (sirtuin 5)
- SLC19A1 (solute carrier family 19 member 1)
- SLC25A23 (solute carrier family 25 member 23)
- SLC9A8 (solute carrier family 9 member A8)
- SLPI (secretory leukocyte peptidase inhibitor)
- SOAT1 (sterol O-acyltransferase 1)
- SPTAN1 (spectrin alpha, non-erythrocytic 1)
- STAM2 (signal transducing adaptor molecule 2)
- STC1 (stanniocalcin 1)
- STK17B (serine/threonine kinase 17b)
- STK4 (serine/threonine kinase 4)
- TBKBP1 (TBK1 binding protein 1)
- TK1 (thymidine kinase 1)
- TUBA4B (tubulin alpha 4b)
- UCHL1 (ubiquitin C-terminal hydrolase L1)
- USB1 (U6 snRNA biogenesis phosphodiesterase 1)
- VPS37A (VPS37A subunit of ESCRT-I)
- XYLT1 (xylosyltransferase 1)
- YIPF2 (Yip1 domain family member 2)
- ZNF202 (zinc finger protein 202)
- ZNF226 (zinc finger protein 226)
- ZNF518A (zinc finger protein 518A)
- ZNF74 (zinc finger protein 74)

Decreased expression (97):
GPR27 RNF19A HIRA SENP7 SCUBE2 SERGEF PDHA2 ITIH2 FXYD5 PPP2R3B H1-4 TCP10L3 DLK2 LRRC20 JMJD4 CST6 OSMR RAB8B TNKS2 EPB41L5 LARP6 EFNA3 BMP15 DNALI1 PDE8B
CNR2 PIP5K1A CFAP45 DCAF4 TYRP1 RASAL1 TFAP4 HERC5 ONECUT2 KIAA0894 KEL INPP5B RPAP2 APOLD1 MMP15 RNF126P1 CORT SMA4 SLC12A8 NPTX2 VEGFC BST2 PLCD1 NIPAL2 GNB1L
ARPIN EDAR TNFSF9 H4C4 H2BC11 GLB1L TLR5 INKA2 IL12RB1 CD83 GAMT EHMT1 DFFB ALS2CL C8ORF60 XAB2 NTF3 BTF3P12 GNAZ RPS15A NOS1AP ACBD4 CD34 TICAM1 GTF2A1
MFSD12 STX1A ERCC4 NECAB3 OTUB2 NPFFR1 SPINK4 RPL34 TM4SF4 GABRB2 CLCN2 NECTIN3 HMOX1 PMEL ZNF16 ENTPD5 AUTS2 POLH GADD45G KDM8 SEMA4D PTPN14
